Organism: Homo sapiens
Source: Enrichr library LINCS L1000 Chem Pert
Set type: genes differentially expressed after treatment with a drug or compound
Resource: https://clue.io/

Up-regulated or higher (165):
AAMDC, ABCG2, ACAA2, AIF1, ALDH5A1, ALOX5, ALOX5AP, ANPEP, ANXA9, AP3S1, APOE, AQP1, AREG, C1QA, C1QB, C6orf62, CA2, CALR, CCN1, CCND2, CD14, CD163, CDC42, CDKN1A, CES1,
CETN2, CGRRF1, COL1A1, COL6A3, CPB1, CRABP2, CST3, CTSB, CTSS, CXCL8, CYFIP2, CYP2A6, DAB2, DDOST, DEFA4, DEFB1, DNAJC6, DPYSL3, DST, ENO2, ENPP2, EPCAM, EPHX1, ESR1, FABP5,
FAXDC2, FCER1G, FGFR3, FOLR1, FOS, FOXJ3, FOXO1, FRS2, FXYD1, GAB2, GABARAPL1, GADD45A, GOLGA8A, GOLGA8H, GPM6A, GPNMB, GPR183, GPX3, GSN, GUK1, H1-2, HLA-B, HLA-C, HLA-DQA1, HLA-E,
HLA-F, HMGN5, HP, IDS, IFI27, IFI30, IFIT1, IFITM1, IGFBP7, ISG15, JADE2, LAPTM5, LGALS3, LYN, MAFB, MDM2, METRN, MINDY1, MIR22HG, MMP1, MMP9, MPP1, MT1E, MT1F, MXRA7,
NDUFA1, NFIL3, NPIPB3, NPL, NR2F1, NR4A2, OLR1, OPHN1, PBX3, PCK1, PDGFRA, PDZK1, PER2, PLAT, PLTP, PRSS21, PTN, PVALB, RAB2A, RABGAP1L, RALGDS, RAMP1, RAP2C, RBP1, REL,
RGCC, RGS1, RIDA, RIOK3, S100A11, SCNN1A, SDC2, SDS, SELENOP, SERPINA1, SERPINF1, SERPING1, SESN1, SFTPB, SH3BGRL3, SLC2A3, SNX10, SPATS2L, SPON1, STC1, STK26, SYK, TENT5A, TIMP3, TMBIM6,
TMEM176B, TMEM45A, TNFRSF21, TPGS2, TPP1, TTC3, TYROBP, UCP2, VAMP8, WIF1, WT1, XAF1, XIST, YTHDF1, ZNF91

Down-regulated or lower (123):
ACSL3, ACTA1, ADAM10, ADGRG2, ADGRG6, ADRB2, AGTR1, AKAP1, AKR1B10, ALCAM, ALDH1A1, ALDH3A1, AMD1, APOD, APP, ATP1B1, AZGP1, B3GNT1, C2CD5, CA12, CALML5, CANT1, CCNA2, CCNB2, CCND1,
CD24, CDC20, CDC25B, CDK19, CEACAM5, CEBPA, CENPA, CKS2, CLTA, CMAHP, CSPG4, CTBP2, DAG1, DEPP1, DGKD, DKK1, DLGAP5, DNAJA1, DNAJB1, DPH2, DPYSL2, DUSP5, ECT2, ERBB2, EZH2,
FEN1, FHL1, GALNT7, GAS1, GLOD4, GPX2, GRB10, H2AX, HOXC6, HPGD, HSPA8, ICAM2, IDI1, IMP3, ITGA6, JCHAIN, KANK1, KCNN4, KEAP1, KLHL9, KRT81, LIMCH1, LMNB1, LRRC31, LXN,
LYSET, MAT2A, MB, MELK, MPZL1, MRPS12, MSMB, MUC5B, MYB, MYBPC1, MYC, NEDD9, NFIB, NKX3-1, NPY1R, NRN1, NUP85, PCGF2, PIP, PIP4K2B, POLE2, PROM1, PRPF4, PYGB, RPL39L,
S100A7, S100A8, S100P, SCEL, SIK1, SLC15A2, SLC38A1, SORBS2, SOX11, STEAP1, TBL1XR1, TFAP2B, TLCD3A, TM4SF1, TMEM97, TOB1, TRIM16, TSC22D1, UBE2C, VGLL4, XBP1, ZFP36L2, ZHX2

Gene set: LJP006 LNCAP 24H-PF-562271-10
